Organism: Homo sapiens
Source: Harmonizome dataset LINCS L1000 CMAP CRISPR Knockout Consensus Signatures
Set type: gene perturbation
Association: gene-gene associations by differential expression of gene A following perturbation of gene B
Measurement: gene expression by L1000 assay

Increased expression (248):
KRT14, SIRT3, AMDHD2, PDZK1, NNMT, BGN, C9, CRP, NPEPL1, KRT17, KLK5, GSTA1, E2F2, APOC3, STAB1, VNN1, PCNA, UGT2B4, TACSTD2, CCN2, LYPD1, MSLN, CHAC1, COLEC11, F9,
TAGLN, MEF2C, OXTR, SMCO4, APOA1, CYP2C8, IGFBP4, SOX9, PLK1, COL2A1, TM4SF1, ELN, ARG1, ACTA2, XPNPEP1, DHRS2, ALB, ALDOB, MAGEA1, ARHGDIB, HPR, CPNE1, SLC38A4, GBA1LP, VTN,
CTSA, ITGBL1, CPS1, SERPINC1, AKR7A3, LAMP1, SCAND1, ARPC1B, SDC4, BBOX1, FXYD2, MARCKSL1, SNRPB, IFI30, SULT2A1, INHBA, CYP2E1, HAL, KAZN, TTR, SLPI, LUM, APCS, CMTM6, SLC16A6,
CHI3L1, ALDH8A1, SERPINA1, SRGN, YIF1A, HMOX1, BST2, C4BPB, NFKBIE, IGFBP1, CCNA2, LY6E, MRPS31, CYP3A7, GOT1, PLG, FST, FRS2, TNNT1, SLC7A11, PEG10, TNFRSF10B, C7, DSP, TCTA,
DNAJC12, JCHAIN, CXCR4, SLC22A1, EXT1, IGHMBP2, COL16A1, POLR2L, CYP3A5, RB1, JADE3, FCN3, G6PC1, AFM, SIDT2, EIF4A1, SLC43A3, LGALS3BP, JPT1, CD40, CYP3A4, ITIH1, MAGEA12, SLC2A2, PLAT,
KRT7, SLC23A2, TMEM14A, KLF6, ENG, COL9A3, ENO1, CRIP2, EVA1B, TMPRSS4, HAMP, MAGEA3, FOXC1, RNPS1, HPD, ANGPTL3, RRBP1, SH3TC1, CRIP1, EHHADH, TMEM176B, MAGED2, DDC, FMO3, IGFBP2,
ORM1, AADAC, MMP2, ZGPAT, P3H1, MAT1A, CPB2, GRAMD1C, DCPS, CFHR4, ACOT7, CRISPLD2, ERG, C1QA, IL17B, AGT, PAH, MBL2, DPYS, TUBA1A, NOS3, AKR7A2, KLK6, SERPINB5, SMAD6,
ARMCX6, UBE2S, MEF2A, KRT18, PACSIN2, PHC2, NRG1, IFI27, MPHOSPH6, SLC25A13, DLK1, MXRA7, ZW10, FKBP5, THBS1, APOA2, GATA6, CDCA3, KCTD12, S100A2, SERPINA10, PPAN, KNG1, IKZF1, COMP,
RFTN1, ZNF711, SOBP, UBE2E3, ABAT, ASS1, IGF2BP3, THBS2, CCDC85B, FDXR, SPHK1, TMEM267, F13B, DOCK4, AKR1C4, ID3, DHODH, FOLR1, ATOX1, SLCO1B3, UPB1, CLPX, SERPINA7, LECT2, FGFR3,
SHMT2, HLA-DRA, TYMS, HSD11B1, NCALD, POLR2D, MCAM, IRX5, MTTP, ASXL2, CFHR2, MGMT, RHOBTB3, FUS, GTF2H4, IL17RB, FABP1, PTTG1IP, MRPS30, SORBS3, CES1P1, DFFA, ANO1

Decreased expression (249):
CEACAM6, PLOD2, BASP1, LYN, PLN, LGR5, AKR1C3, MDFIC, ABHD4, ROBO1, CD38, NT5E, FGF13, DEPTOR, HPGD, ITGA4, VSNL1, CAV1, UCHL1, ADM, COL15A1, LSM5, STC1, STK26, SPOCK1,
CASP10, CLCA4, CEACAM5, FHL1, LEFTY1, NRN1, SNAP25, OLFM4, NIBAN1, LMO3, BTG2, SFRP1, CEACAM7, MFAP5, FXYD3, PARM1, PIP5K1B, VLDLR, MAOA, STOM, PACSIN3, HPGDS, BMP7, SYT1, SLC24A3,
PCP4, YME1L1, SPART, GNA14, EPS8, IARS2, LITAF, CEACAM1, SLC47A1, PAK1, TMPRSS2, HLA-DOB, ALDH3A2, IGFBP5, PLPP1, DES, PRKAR2B, OSR2, PRKCQ, ESRP1, DHRS3, VAV3, LGALS13, CSF2RB, BCR,
GALNT12, NEBL, CSGALNACT1, TMEM158, GPC4, CA4, CHRDL1, LTF, NANOG, CEP15, HDAC9, SMAGP, GRB7, FABP4, ENTPD3, TDRD12, NELL2, GYPC, CLTB, MMP12, TGFBR3, SCD5, CMAHP, MOXD1, FYB1,
CD177, SERINC5, DPYD, VIM, NUDT11, GALNT7, POPDC3, SORBS1, CREB3L2, CXADR, RUBCNL, GPNMB, MLEC, COL21A1, NME4, TGFBI, SRC, CA2, GCNT3, CRISP3, SLC4A4, ISG20, NAMPT, TLCD3A, AMD1,
PYCARD, GNG11, ARMCX1, SFRP4, EMX2, GPA33, NMB, GFPT2, SLC6A8, IFITM1, MUC4, ENO2, AXL, SLC15A2, AKR1B10, CLIC2, MAGEH1, DHDDS, GPATCH8, RPS17, CIAO3, MKNK2, OPN3, CYB5R4, PDZD8,
CD46, DHRS9, PARD3, OSBPL10, DDR2, MME, GUCY1A1, GALC, CSRP3, SLC16A1, PTPRO, DYNC1I1, PTPRK, MOCOS, KYNU, ALDH1A1, CRYM, NKX3-1, AKAP12, TGFA, FZD5, PRKACB, OGDH, RSAD2, ADORA2B,
CLEC2B, GSAP, TNFAIP8, TMC5, CADPS2, PCSK5, CNTNAP2, AP1S2, PTGER3, CDH3, KANK1, TCEA1, TWIST1, TPD52L1, SVIL, MS4A12, PADI3, UBE2J1, SPRR3, FOXN3, SH3GL3, GPRASP1, SERPINI1, ABCF1, ANK3,
DSG3, HERC6, DUOX2, CTSS, CTNNB1, GNAL, ISCA1, DIP2C, PPP3CB, ATP10B, GULP1, HIPK1, B4GALT4, CELF2, EGLN1, FBN2, IRF1, IDO1, RSL24D1, BNC2, SERPINF1, ARHGAP15, NRIP1, LPAR6, INA,
GDE1, NRCAM, FGFBP1, ALDH3A1, SLC25A38, PRKACA, ITPR1, PF4, TSPO, DOP1B, GDF3, CHST2, DNAJB6, KCNS3, NDNF, AKR1C1, TENT5C, IFT57, HBD, PYGL, SIDT1, SSPN, ZNF423, RELB

Set: CCR4
chemokine (C-C motif) receptor 4. The protein encoded by this gene belongs to the G-protein-coupled receptor family . It is a receptor for the CC chemokine - MIP-1, RANTES, TARC and MCP-1. Chemokines are a group of small polypeptide, structurally related molecules that regulate cell trafficking of various types of leukocytes. The chemokines also play fundamental roles in the development, homeostasis, and function of the immune system, and they have effects on cells of the central nervous system as well as on endothelial cells involved in angiogenesis or angiostasis. [provided by RefSeq, Jul 2008] (NCBI Entrez Gene Database, 1233)
Link: https://ncbi.nlm.nih.gov/gene/1233
